Organism: Homo sapiens
Source: Harmonizome dataset CM4AI KOLF21J CRISPRi Gene Perturbation Atlas
Set type: gene perturbation
Association: gene-gene perturbation associations by differential expression of gene A following perturbation of gene B
Measurement: gene expression by RNA-seq

Increased expression (199):
CLCN5, ZNF662, NDST4, TNNI2, PGBDF, UMOD, PDZD9, HBA1, ARHGAP30, IL22RA1, CD14, RNF151, NCBP2L, TPBGL, AGTR1, CSRP3, FGF21, VWA5B2, OR8A1, FAM90A1, ADH1A, CD68, FOXL2NB, TTLL2, SOWAHB,
SHE, NAA11, MPO, LGALS2, KCNE4, TMEM217, SHCBP1L, MYOM2, MYOM3, ARSF, CXCL2, C3orf22, C9orf152, MROH2B, P2RY4, SLC22A16, HTD2, IRAG2, SLC7A13, TRAPPC3L, SIM1, RCVRN, TTR, MYL10, GRAMD2A,
SLURP2, CIMIP4, FAM240A, SERTM2, GLYATL1B, SEPTIN12, JAML, CBLIF, GUCY1A1, SPATA25, SPATA22, CCR6, INO80C, CLDN2, PCDHA8, GGTLC2, LIPJ, LIPC, SLC22A14, DAO, IL31RA, PRDM7, UGT2A1, DYNAP, OOSP1,
IL5, TACSTD2, OR51B5, CALCA, LOC124905976, ZNF534, HHATL, UBQLN3, IL17REL, APOH, KRT17, HSPB9, TSPAN32, ELANE, PRSS54, CD177, ACSM1, CARD9, TECRL, CARNS1, GLTPD2, CT55, CETP, CRYBB3, CXCR6,
STX11, SFTA2, WNT1, MEPE, GPR142, PHGR1, PRSS37, DLX2, GSTA1, MS4A7, PCDHGA3, ODF1, TRIM55, MAB21L2, SULT2A1, EMX2, CYP1A1, CYSLTR1, PIK3R6, RAB7B, SDSL, ADAM29, B4GALNT2, OR51I2, STAP1,
KRTAP13-4, OR6J1, GALP, NPR3, ANXA2R, GPR179, CD3E, OR56A5, FRMPD1, LVRN, ANKRD2, KCNU1, TMC2, CGA, RNF148, TMPRSS12, RFX3, TNFRSF11B, THSD8, PBX3, FAM9B, PDGFC, CSAG3, FEZ1, CUL9,
SDK1, ELAPOR2, AKAP9, SDAD1, TNRC6B, MRPS12, TUSC1, ANKRD23, ADAMTSL1, PHIP, ZNF577, HENMT1, NXF1, NHEJ1, UBAP1, POLR2J2, KCNAB2, NDUFAF2, MARCKS, CXCL3, SAMD12, SERINC3, RNF145, SLC39A11, NBR1,
TAOK1, CRHR1, YOD1, WARS1, PABIR3, NR2C1, UBE2H, EPB41L5, LIAT1, ACP2, MT1X, GJC1, ESYT2, NMD3, MRPL53, RUNX3, KRTAP5-11, ATXN7L3B, NPPC, AIFM3, PCLO, SLC6A1, MTMR3, CLDN3

Decreased expression (105):
- MANSC4 (MANSC domain containing 4)
- CYP7B1 (cytochrome P450 family 7 subfamily B member 1)
- REM2 (RRAD and GEM like GTPase 2)
- ILKAP (ILK associated serine/threonine phosphatase)
- PPARD (peroxisome proliferator activated receptor delta)
- RAD21L1 (RAD21 cohesin complex component like 1)
- IDUA (alpha-L-iduronidase)
- HORMAD2 (HORMA domain containing 2)
- TIGD2 (tigger transposable element derived 2)
- COX7B (cytochrome c oxidase subunit 7B)
- BRINP3 (BMP/retinoic acid inducible neural specific 3)
- PKD2L2 (polycystin 2 like 2, transient receptor potential cation channel)
- TNIK (TRAF2 and NCK interacting kinase)
- ZNF98 (zinc finger protein 98)
- TMPRSS11A (transmembrane serine protease 11A)
- SACK1A (scaffolding CK1 anchoring protein A)
- DDX4 (DEAD-box helicase 4)
- ADGB (androglobin)
- CABP4 (calcium binding protein 4)
- PTGFR (prostaglandin F receptor)
- GUCY2F (guanylate cyclase 2F, retinal)
- SLC23A1 (solute carrier family 23 member 1)
- LRRC63 (leucine rich repeat containing 63)
- B3GNT8 (UDP-GlcNAc:betaGal beta-1,3-N-acetylglucosaminyltransferase 8)
- OR2AG2 (olfactory receptor family 2 subfamily AG member 2)
- PRSS22 (serine protease 22)
- NRGN (neurogranin)
- C5AR2 (complement C5a receptor 2)
- ZMYND10 (zinc finger MYND-type containing 10)
- COX7A1 (cytochrome c oxidase subunit 7A1)
- LY6G6D (lymphocyte antigen 6 family member G6D)
- LMX1B (LIM homeobox transcription factor 1 beta)
- MB (myoglobin)
- SPHKAP (SPHK1 interactor, AKAP domain containing)
- GDPD3 (glycerophosphodiester phosphodiesterase domain containing 3)
- GDPD5 (glycerophosphodiester phosphodiesterase domain containing 5)
- GIPC3 (GIPC PDZ domain containing family member 3)
- CCDC83 (coiled-coil domain containing 83)
- PNLIPRP2 (pancreatic lipase related protein 2 (gene/pseudogene))
- CFAP99 (cilia and flagella associated protein 99)
- DYDC1 (DPY30 domain containing 1)
- SCRT2 (scratch family transcriptional repressor 2)
- GP1BA (glycoprotein Ib platelet subunit alpha)
- C1QTNF9 (C1q and TNF related 9)
- SPINK9 (serine peptidase inhibitor Kazal type 9)
- KLK11 (kallikrein related peptidase 11)
- STING1 (stimulator of interferon response cGAMP interactor 1)
- FMN2 (formin 2)
- SPHK1 (sphingosine kinase 1)
- RPH3A (rabphilin 3A)
- GHRHR (growth hormone releasing hormone receptor)
- EPOP (elongin BC and polycomb repressive complex 2 associated protein)
- KCNJ2 (potassium inwardly rectifying channel subfamily J member 2)
- MYORG (myogenesis regulating glycosidase)
- H2BC17 (H2B clustered histone 17)
- NCOA5 (nuclear receptor coactivator 5)
- RAB11FIP4 (RAB11 family interacting protein 4)
- ARID4B (AT-rich interaction domain 4B)
- PELO (pelota mRNA surveillance and ribosome rescue factor)
- EFNA5 (ephrin A5)
- SLC22A4 (solute carrier family 22 member 4)
- AGPAT2 (1-acylglycerol-3-phosphate O-acyltransferase 2)
- C20orf96 (chromosome 20 open reading frame 96)
- GLIPR1L2 (GLIPR1 like 2)
- CARMIL3 (capping protein regulator and myosin 1 linker 3)
- CFTR (CF transmembrane conductance regulator)
- LIPH (lipase H)
- VDAC3 (voltage dependent anion channel 3)
- CNTNAP5 (contactin associated protein family member 5)
- ADAM22 (ADAM metallopeptidase domain 22)
- IGSF8 (immunoglobulin superfamily member 8)
- DCTN3 (dynactin subunit 3)
- SRRM4 (serine/arginine repetitive matrix 4)
- ZNRF3 (zinc and ring finger 3)
- KIF20A (kinesin family member 20A)
- NOP16 (NOP16 nucleolar protein)
- RFLNB (refilin B)
- ACSL6 (acyl-CoA synthetase long chain family member 6)
- CEP350 (centrosomal protein 350)
- UTP23 (UTP23 small subunit processome component)
- CACNG2 (calcium voltage-gated channel auxiliary subunit gamma 2)
- SGCG (sarcoglycan gamma)
- CES2 (carboxylesterase 2)
- CHST9 (carbohydrate sulfotransferase 9)
- ITIH6 (inter-alpha-trypsin inhibitor heavy chain family member 6)
- TEX261 (testis expressed 261)
- TRPV2 (transient receptor potential cation channel subfamily V member 2)
- ESR1 (estrogen receptor 1)
- SERPINI2 (serpin family I member 2)
- PRKDC (protein kinase, DNA-activated, catalytic subunit)
- LTB4R (leukotriene B4 receptor)
- GYPC (glycophorin C (Gerbich blood group))
- ALG12 (ALG12 alpha-1,6-mannosyltransferase)
- SPRYD4 (SPRY domain containing 4)
- ZNF783 (zinc finger protein 783)
- CFD (complement factor D)
- RAB4B (RAB4B, member RAS oncogene family)
- LAMB1 (laminin subunit beta 1)
- SUB1 (SUB1 regulator of transcription)
- NDUFS1 (NADH:ubiquinone oxidoreductase core subunit S1)
- CYCS (cytochrome c, somatic)
- FOXP1 (forkhead box P1)
- HHIP (hedgehog interacting protein)
- H2BC15 (H2B clustered histone 15)
- ZMYM1 (zinc finger MYM-type containing 1)

Set: ITPRIPL1
inositol 1,4,5-trisphosphate receptor interacting protein-like 1.  (NCBI Entrez Gene Database, 150771)
